Dorzolamide (hydrochloride)_NCI-H460
Homo sapiens, Harmonizome dataset Tahoe Therapeutics Tahoe 100M Perturbation Atlas

Dorzolamide (hydrochloride) perturbation in NCI-H460 cell line (Tahoe Therapeutics)

Set type: drug perturbation
Association: gene-drug perturbation associations by differential expression of gene following drug perturbation
Measurement: gene expression by RNA-seq

Increased expression (100):
VIM HLA-A IGFBP3 RPS6 RPL4 RPS12 PDE3A RPS2 TNFAIP3 B2M HSP90AA1 HNRNPA1 WARS1 RPS14 EIF1 SOX4 NQO1 CITED2 HSP90AB1 ENO2 ERO1A FTH1 S100A6 SET LMNA
PTMA KTN1 STC1 TPM3 SRRM2 BNIP3 PTPN12 RPL12 PFN1 LSAMP RPS17 NUCKS1 RPS19 RPL18 ATP2B1 LAMA5 RPL37A ASTN2 RPS18 RPL17-C18orf32 OASL MGST1 MAF RPS8 IGFBP6
ZFHX3 TPI1 POTEF LOC102724023 NCOR2 RPL9 TUBA1B HDGF ENO1 AKAP12 HILPDA TENT5A PMAIP1 SHC1 AKAP13 PLAUR RPLP2 SOX9 PCBP2 IL6 PGM2L1 PABPN1 RPL3 LGALS3 FTL
SLCO4A1 EEF2 TMSB10 RPS3 TIMP1 PKM IRS2 RACK1 LRRFIP1 RPL26 MAP7 RPL5 PAG1 EGR1 ANP32E TENM2 XYLT1 PRSS23 MIDN CXXC1 SLK SLC25A6 CBX3 MT2A ZMIZ1

Decreased expression (100):
CDH11 EFNA5 PDE4D NAMPT HSPA5 ASPH PDE10A FN1 PSD3 TRIO GDA TXNRD1 SPOCK1 NRCAM SLC7A11 GAPDH GRAMD1B LIMCH1 HSP90B1 KYNU MDM2 TFPI2 CD55 NEK7 COL8A1
PCBP3 CXCL8 TNPO1 MYOF CANX CYP1B1 DOCK4 SMYD3 COL5A2 COL4A5 SAMD4A DST NCOA7 MAML3 ELL2 DYNC1H1 TM4SF1 PDLIM5 SLC39A8 IGF1R SPTBN1 CDH13 EPB41L3 HNRNPA2B1 ADAMTS6
NALF1 AHNAK ABL2 NPAS2 RTN4 AGAP1 CSGALNACT1 POLR2A BZW1 FNDC3B ASH1L NT5C2 PLCB1 SLC7A2 MAN2A1 ABCC2 AOPEP RPH3AL RPS24 PALLD PGK1 ENAH CTSC NFE2L2 PRKN
LRPPRC NF1 LAMA1 NUFIP2 SH3KBP1 AGFG1 ANXA2 IARS1 ANKRD17 IMMP2L PJA2 BCAR3 PLEKHA5 DCBLD2 ZC3HAV1 DDX5 ADGRD1 PUM2 PBX1 TUSC3 ALPK2 TGFBI ANKRD28 OSMR AP3B1
